Organism: Homo sapiens
Source: Harmonizome dataset LINCS L1000 CMAP Signatures of Differentially Expressed Genes for Small Molecules
Set type: small molecule perturbation
Association: gene-small molecule associations by differential expression of gene following small molecule perturbation
Measurement: gene expression by L1000 assay

Increased expression (51):
- GADD45A (growth arrest and DNA damage inducible alpha)
- H2AC6 (H2A clustered histone 6)
- SESN1 (sestrin 1)
- SLC1A1 (solute carrier family 1 member 1)
- H2BC8 (H2B clustered histone 8)
- TIGAR (TP53 induced glycolysis regulatory phosphatase)
- H2BC12 (H2B clustered histone 12)
- CDKN1A (cyclin dependent kinase inhibitor 1A)
- SRSF11 (serine and arginine rich splicing factor 11)
- FDXR (ferredoxin reductase)
- RBKS (ribokinase)
- REV3L (REV3 like, DNA directed polymerase zeta catalytic subunit)
- GOLGA8A (golgin A8 family member A)
- PMAIP1 (phorbol-12-myristate-13-acetate-induced protein 1)
- SCAF4 (SR-related CTD associated factor 4)
- RFX5 (regulatory factor X5)
- FXYD3 (FXYD domain containing ion transport regulator 3)
- H2BC12L (H2B clustered histone 12 like)
- FNBP1 (formin binding protein 1)
- NXN (nucleoredoxin)
- CCL20 (C-C motif chemokine ligand 20)
- HACD1 (3-hydroxyacyl-CoA dehydratase 1)
- H2BC21 (H2B clustered histone 21)
- TUBB6 (tubulin beta 6 class V)
- ASS1 (argininosuccinate synthase 1)
- FABP4 (fatty acid binding protein 4)
- SELL (selectin L)
- IL13RA2 (interleukin 13 receptor subunit alpha 2)
- H1-2 (H1.2 linker histone, cluster member)
- RETREG1 (reticulophagy regulator 1)
- RPS27L (ribosomal protein S27 like)
- TSPYL5 (TSPY like 5)
- N4BP2L2 (NEDD4 binding protein 2 like 2)
- NEBL (nebulette)
- BCL2A1 (BCL2 related protein A1)
- SCPEP1 (serine carboxypeptidase 1)
- CSTA (cystatin A)
- H2BC7 (H2B clustered histone 7)
- SERPINB5 (serpin family B member 5)
- 1060P11.3
- H2BC5 (H2B clustered histone 5)
- PROM1 (prominin 1)
- PLCB4 (phospholipase C beta 4)
- HSPA4L (heat shock protein family A (Hsp70) member 4 like)
- CLIC5 (CLIC family member 5)
- FAS (Fas cell surface death receptor)
- NETO2 (neuropilin and tolloid like 2)
- LSM5 (LSM5 homolog, U6 small nuclear RNA and mRNA degradation associated)
- BEX4 (brain expressed X-linked 4)
- ETNK1 (ethanolamine kinase 1)
- EPM2AIP1 (EPM2A interacting protein 1)

Decreased expression (75):
TNFSF10 TNC COL6A3 SGK1 IGL COL5A2 MELK TNFAIP6 POLE2 RRM2 SLC1A4 IGFBP5 GPR37 DPYD FGB COL5A1 COL3A1 COL1A2 PTGS2 GLUL PLP2 FN1 CCL2 BICC1 ITIH2
FKBP14 CAMK2N1 CAST SPATS2L SLIT2 AQP3 CAPG DHRS3 LGALS3 ARL4C RGS2 DAB2 FGA SLC16A3 TSC22D3 RNASE1 TF EPAS1 CRIP1 MCM4 HNMT CDH11 C5 TPM1 FGFR3
CFH RNASE4 SEC63 IL1R1 ANXA1 SNAP25 LYN IGFBP7 KCTD12 COL1A1 NIBAN1 PDLIM5 E2F2 COL15A1 PLAU NRP1 TUBB2A TFR2 MARCKS NTS BGN KHDRBS3 CXCL9 LRRC17 SERPINA1

Gene set: BRD-U64521890_XMD16-144_A549_24_h_1.11_um
